Organism: Homo sapiens
Source: Enrichr library LINCS L1000 Chem Pert Consensus Sigs
Set type: genes differentially expressed after treatment with a drug or compound
Resource: https://maayanlab.cloud/sigcom-lincs/#/Download

Up-regulated or higher (245):
AASDHPPT, ACAA2, ADGRE5, ADH1B, ADIPOQ, ADIRF, AHNAK2, AOC3, AQP3, AREG, ARL4C, ARPP19, ASPN, ASS1, ATF3, ATP2B4, ATP6V1H, BTG3, C3, CA11, CA12, CALM3, CAMK2N1, CAP2, CARHSP1,
CASD1, CASP10, CASP8, CAT, CCL2, CCN1, CCN5, CCR2, CD163, CD2, CD36, CD8A, CD9, CD96, CDA, CDH11, CDKN2C, CELF2, CEP57, CETN3, CFTR, CIDEC, CILP, CKAP2, CKS1B,
CLCA1, CLDN4, CLDN7, CLDND1, CLPX, CNN3, COL11A1, COL5A2, CPM, CRABP2, CRP, CRYAB, CSF2RB, CTNND1, CUL5, CX3CR1, CXCL14, DDHD2, DGAT1, DIP2C, DLD, DNM1L, DPP4, DPY19L1, DSP,
ECI2, ECM1, EFHD1, EFNA1, EFNB2, EMX2, ERBB2, EVI2A, F13A1, FABP1, FAH, FANCI, FASTKD1, FBXO21, FCER1A, FEZ2, FGFBP1, FOLR2, FST, GAB2, GABRE, GAS1, GCG, GGH, GIMAP6,
GNA15, GNAS, GNLY, GPR171, GPSM2, GPX3, GZMA, GZMB, GZMK, HIGD1A, HMG20B, HOPX, HOXD1, HPGD, HSPA6, HSPH1, IDS, IFI27, IFITM1, IFITM2, IFITM3, IL18, IL32, ITK, KLK5,
KLK8, KLRB1, KPNA2, KRT1, KRT8, LRIG1, LRRC15, LTB, MAMLD1, MDFIC, MERTK, METTL5, MFAP5, MKNK1, MMD, MOSPD1, MRPL15, MRPL57, MRPL58, MT1E, MT1H, MT1X, MXRA5, MYBL1, MYC,
MYO5C, MYOF, NAMPT, NCF4, NCOA2, NEDD9, NEK3, NINJ2, NOL11, NR5A2, NRIP3, NUP85, NXN, ODC1, OLFML3, PARP4, PCK1, PDGFRA, PDZD2, PFN2, PI3, PIM1, PLAAT3, PLIN1, PMM2,
POLE2, POSTN, PRKAR2B, PRKCD, PRKCQ, PRP4K, PTGER3, PUF60, RAPGEF2, RBP4, RBX1, RCN2, RDX, REG1B, RHOF, RNASE1, RNF115, RNF167, RNF43, RORA, RRS1, S100A14, SCEL, SCML1, SELENBP1,
SELENOP, SERPING1, SFN, SHC1, SLC26A3, SLC27A2, SLC39A4, SMAD3, SNAI2, SNX10, SORT1, SPON1, SRPX2, SST, STAB1, STAP1, STAT4, STRN3, SUPV3L1, TCF7L2, TCIM, TGFBR2, THBS1, TIMM8B, TMEM106C,
TMEM126B, TNNT1, TOP2A, TOR1A, TPSAB1, TSPAN6, TST, UBE2C, UCHL3, UGT2B17, UPP1, UQCRC2, USP7, VPS28, VPS72, VSIG4, WT1, ZMYM2, ZNF185, ZNF217

Down-regulated or lower (246):
ADAT1 ADCY9 ADD3 AFTPH AGT AIM2 AKAP12 ALDH1A1 ALDH2 ANXA10 ANXA2 AP3S1 ASCL1 ATG3 B4GALT4 BASP1 BCAS1 BCL2A1 BEX1 BHLHE41 CA9 CADPS2 CCN3 CD1A CD200
CD34 CD44 CDC42EP3 CDH2 CEACAM8 CHGB CHI3L2 CHST2 CMPK1 COL21A1 COLEC11 COPS7A COQ8A COTL1 CPEB1 CRISP3 CTSE CXADR CXCL5 DACH1 DAPK1 DEFA4 DEPTOR DES DHCR24
DKK3 DLK1 DMBT1 DNAJA3 DNMT1 DRAM1 DSE DYNC1I1 EIF5 ELANE ENG EPHA3 EPHB6 ERP29 EYA1 F5 FAIM2 FBN2 FGF2 FN1 FOXC1 FSD1 FXYD3 FZD10 GABRP
GALNT14 GDI2 GNAI1 GPNMB GSTP1 HBB HEXB HEY1 HMGCS2 HMOX1 HPCAL1 HS3ST1 HSD17B2 HSPA5 ID1 IDH1 INPP5F INSM1 ISL1 JAG1 KAZN KCNJ16 KCNK1 KCNK3 LONP2
LTBP1 LTF LY96 LYST LYZ MACF1 MAGEB2 MAGED1 MAP7 MARCKS MATR3 MCF2L MGP MID1 MN1 MOXD1 MPO MSMB MTA1 MTUS1 MUC4 MUC5AC MYCL MYH11 MYLIP
NCAM1 NCK1 NEBL NEFH NLGN4X NPDC1 NPY NR2F2 NR2F6 NTRK2 OAT OGFRL1 OLFM1 OPHN1 P3H2 P4HB PACSIN2 PAK6 PDE4B PDZK1 PEBP1 PFKP PGC PHC1 PLK2
POU2AF1 POU4F1 PROM1 PRPH PRTN3 PSCA PURA QPCT RAB27A RALGDS RAP1GAP2 RARRES1 REEP1 RET RETREG2 RGS13 RGS5 RNASE3 RNASET2 RNF128 RNH1 ROBO1 RPS6KA2 RRAGC SARAF
SAT1 SCD5 SCGB1A1 SEMA6A SERINC5 SERPINA1 SERPINA3 SERPINA5 SERPINE2 SET SFRP1 SHB SKAP2 SLC15A2 SLC16A4 SLC17A5 SLC22A4 SLC25A37 SLC26A2 SLC4A4 SLC6A15 SMS SNAP91 SOBP SORBS2
SORD SPARC SPOCK1 SPRR3 ST18 STAC STAR STC1 STEAP3 STIMATE STUB1 SUSD4 SWAP70 TAF7 TATDN2 TBPL1 TBX3 TCEAL2 TCF4 TCN1 TENT5A TGFA TGFBI TGM2 TLR4
TMT1A TOMM34 TPD52L1 TPM2 TRAF3IP2 TSPAN1 TSPAN8 TTC3 UBA1 UBQLN2 UST VAT1 VLDLR WDTC1 WFDC1 WNT5A WWOX XBP1 ZBTB18 ZNF264 ZNF586

Gene list: KW-06
